Organism: Homo sapiens
Source: Harmonizome dataset DeepCoverMOA Drug Mechanisms of Action
Set type: drug perturbation
Association: gene-small molecule associations by differential expression of gene following small molecule perturbation
Measurement: protein expression by mass spectrometry

High expression (100):
ZSCAN32, CPLANE1, TTLL4, ALG12, SLC30A6, APC, DYNC2I1, IL27RA, SASH1, TPM4, KSR2, PRKCH, PICK1, ASB8, UEVLD, ZNF579, ZHX2, RHOC, BDNF, LYSMD2, LNX2, STYK1, TMEM200A, COX7A2, CNTRL,
ARL16, PRKCI, TOX2, ZNF532, ZNF696, FAM193B, SPOPL, PTTG1, NME6, ABCC9, NKAPD1, RPS24, RNF138, FAM53B, FAM135A, CIAO2B, MYNN, F3, HROB, KIAA1958, TMEM102, FERRY3, DUSP6, USP31, ZNF791,
C1orf50, ADAM19, VPS37C, CNEP1R1, ANKRD36C, TTC39B, C5orf34, ZCCHC24, CCNG1, CDC25B, CHCHD2P9, PCLO, SLC6A9, CCNF, MTFP1, TPM3, LIN7A, GPBP1, MAP2K5, RGN, POLR1H, PDCD7, SRFBP1, RPL37A, TRMT112,
SATB2, PIK3C2B, MNT, ELK1, TCP11L1, FAM171A2, PDGFRL, DNAH14, KLF5, ADGRF1, REV1, RBL2, POLR1D, NOVA1, RPGR, RPS3A, DPF1, NPHP4, PRDM4, RPL32, ESYT2, ADIPOR1, BMPR1A, POLR2L, GEN1

Low expression (99):
- COL11A1 (collagen type XI alpha 1 chain)
- AZGP1 (alpha-2-glycoprotein 1, zinc-binding)
- CRPPA (CDP-L-ribitol pyrophosphorylase A)
- PRDM2 (PR/SET domain 2)
- PAQR7 (progestin and adipoQ receptor family member 7)
- UVRAG (UV radiation resistance associated)
- COL6A3 (collagen type VI alpha 3 chain)
- FTL (ferritin light chain)
- NPDC1 (neural proliferation, differentiation and control 1)
- RTN2 (reticulon 2)
- DUS4L (dihydrouridine synthase 4 like)
- TBX3 (T-box transcription factor 3)
- LRP1 (LDL receptor related protein 1)
- CLTA (clathrin light chain A)
- TAF8 (TATA-box binding protein associated factor 8)
- MCOLN1 (mucolipin TRP cation channel 1)
- LYST (lysosomal trafficking regulator)
- HMCN1 (hemicentin 1)
- PHYKPL (5-phosphohydroxy-L-lysine phospho-lyase)
- MROH6 (maestro heat like repeat family member 6)
- OASL (2'-5'-oligoadenylate synthetase like)
- RBPJL (recombination signal binding protein for immunoglobulin kappa J region like)
- KCNAB2 (potassium voltage-gated channel subfamily A regulatory beta subunit 2)
- COP1 (COP1 E3 ubiquitin ligase)
- PTGES (prostaglandin E synthase)
- FAM3A (FAM3 metabolism regulating signaling molecule A)
- C9orf72 (C9orf72-SMCR8 complex subunit)
- LRRC8B (leucine rich repeat containing 8 VRAC subunit B)
- HBA1 (hemoglobin subunit alpha 1)
- FZD3 (frizzled class receptor 3)
- CGNL1 (cingulin like 1)
- RHBDF1 (rhomboid 5 homolog 1)
- RNF167 (ring finger protein 167)
- CABLES1 (Cdk5 and Abl enzyme substrate 1)
- ARAP2 (ArfGAP with RhoGAP domain, ankyrin repeat and PH domain 2)
- ZBTB4 (zinc finger and BTB domain containing 4)
- NRBP2 (nuclear receptor binding protein 2)
- STARD9 (StAR related lipid transfer domain containing 9)
- YPEL5 (yippee like 5)
- MSANTD3 (Myb/SANT DNA binding domain containing 3)
- PHLDB3 (pleckstrin homology like domain family B member 3)
- SERPINB8 (serpin family B member 8)
- GPRASP2 (G protein-coupled receptor associated sorting protein 2)
- EEIG1 (estrogen-induced osteoclastogenesis regulator 1)
- SAYSD1 (SAYSVFN motif domain containing 1)
- SERINC1 (serine incorporator 1)
- ISCA2 (iron-sulfur cluster assembly 2)
- PLA2G6 (phospholipase A2 group VI)
- ARL14EPL (ARF like GTPase 14 effector protein like)
- NEO1 (neogenin 1)
- LRP10 (LDL receptor related protein 10)
- PRKAA2 (protein kinase AMP-activated catalytic subunit alpha 2)
- ZNF397 (zinc finger protein 397)
- FAM219A (family with sequence similarity 219 member A)
- SNCA (synuclein alpha)
- FGF2 (fibroblast growth factor 2)
- HSP90AA4P (heat shock protein 90 alpha family class A member 4, pseudogene)
- ADGRG1 (adhesion G protein-coupled receptor G1)
- ELF3 (E74 like ETS transcription factor 3)
- TCAIM (T cell activation inhibitor, mitochondrial)
- ARHGEF37 (Rho guanine nucleotide exchange factor 37)
- TUBAL3 (tubulin alpha like 3)
- PTBP1 (polypyrimidine tract binding protein 1)
- FGG (fibrinogen gamma chain)
- CYP24A1 (cytochrome P450 family 24 subfamily A member 1)
- SYDE2 (synapse defective Rho GTPase homolog 2)
- ZNF445 (zinc finger protein 445)
- ABLIM3 (actin binding LIM protein family member 3)
- CTSL (cathepsin L)
- IPMK (inositol polyphosphate multikinase)
- C18orf32 (chromosome 18 open reading frame 32)
- HRH1 (histamine receptor H1)
- RNASE4 (ribonuclease A family member 4)
- WDR25 (WD repeat domain 25)
- SH3YL1 (SH3 and SYLF domain containing 1)
- ITGB1BP1 (integrin subunit beta 1 binding protein 1)
- PKM (pyruvate kinase M1/2)
- TSPAN15 (tetraspanin 15)
- CHDH (choline dehydrogenase)
- TENT5A (terminal nucleotidyltransferase 5A)
- RAP1B (RAP1B, member of RAS oncogene family)
- ZNF839 (zinc finger protein 839)
- INTU (inturned planar cell polarity protein)
- CMC4 (C-X9-C motif containing 4)
- STK16 (serine/threonine kinase 16)
- SBSN (suprabasin)
- FAT3 (FAT atypical cadherin 3)
- TBC1D32 (TBC1 domain family member 32)
- PAH (phenylalanine hydroxylase)
- CREG1 (cellular repressor of E1A stimulated genes 1)
- MR1 (major histocompatibility complex, class I-related)
- FUNDC1 (FUN14 domain containing 1)
- STARD5 (StAR related lipid transfer domain containing 5)
- SLC29A2 (solute carrier family 29 member 2)
- MUC16 (mucin 16, cell surface associated)
- L1RE1
- MEST (mesoderm specific transcript)
- DEDD (death effector domain containing)
- CCDC158 (coiled-coil domain containing 158)

Gene list: Pramipexole
A member of the class of benzothiazoles that is 4,5,6,7-tetrahydro-1,3-benzothiazole in which the hydrogens at the 2 and 6-pro-S-positions are substituted by amino and propylamino groups, respectively. (Chemical Entities of Biological Interest Ontology, CHEBI_8356)
Link: https://pubchem.ncbi.nlm.nih.gov/compound/119570
